# CRCGN008_HEPG2_24H:M17

Organism: Homo sapiens
Source: Harmonizome dataset Carcinogenome Chemical Perturbation Carcinogenicity Signatures
Set type: small molecule perturbation
Association: gene-small molecule perturbation associations by differential expression of gene following small molecule perturbation
Measurement: gene expression by L1000 assay

2-(chloromethyl)pyridine.hcl 2.46 um perturbation at 24 h in HEPG2 (Carcinogenome)

Increased expression (139):
STIMATE, NUDT9, LAGE3, HERC6, PPARG, CBR3, AMDHD2, MLLT11, E2F2, INPP4B, RELB, CCL2, KCNK1, NOL3, PRR15L, GPER1, MAP7, H2BC12, SATB1, EVL, STXBP1, TIAM1, C8G, JADE2, ADAM10,
RAG2, TXLNG, IL12RB2, KLC3, CCN6, EPHA3, CSAG2, WDTC1, PGR, RPAIN, LILRA5, CENPQ, TXNL4B, WDR4, NSDHL, GPR176, MAGEA11, ATAD5, UBE4B, CCL8, DAO, CYP7A1, JPH3, IRF9, POLR3G,
MIA, NRXN2, TGDS, TMEM14A, SLC5A1, TTPA, NAPG, FGF20, LOC100533997, FCRLB, CST2, KRT34, HPR, MCTP1, CER1, IL15, MAGEC2, RPUSD2, NFATC4, PPIAL4H, IFIT2, MRPL4, HAO1, ANAPC10, IL7,
TIMM8A, KRT9, OBP2A, SIAH2, OXT, TEDC2, VPS28, LIN7B, GATA4, TLR4, RMDN1, DHODH, CT55, CCP110, TREX2, ETNPPL, CDIPT, DTWD1, ARPP21, SSTR1, IFIT3, OASL, UFM1, FAM120C, MAGEA4,
FGF3, UCHL5, GMFB, OPA3, RIOK2, NADK, FOXB1, CDH12, TAC3, GPR37L1, RPA4, POU3F3, IKZF1, IGFBP4, GTF3C5, DDX54, S100A3, TLX3, ASCL2, SIX3, APBB2, LRRC42, LIPC, GUF1, SLC10A3,
HSD11B1, RPL10L, ABCA6, PLEKHA4, CD40, HOXC5, CACNA1A, NOC3L, TAF1B, TRANK1, R3HCC1L, IL26, PVR, PRMT7

Decreased expression (59):
NT5DC2, PCNA, CCNB2, GNAS, ISOC1, TARBP1, TUBB6, CNDP2, ARID5B, EGF, LDHD, INPP1, IARS2, KDM3A, PEG10, CD320, CAB39, PPP2R3C, MAPK13, CTNND1, TES, PSMD10, HMG20B, PECR, OXA1L,
RBM15B, HEG1, COX5A, CASP7, ACTG1, TMED3, A2M, ATRN, REEP5, NVL, DNAJB6, DUSP2, INAVA, SOX11, PANK2, ADGRF5, NDUFB6, ACVR1, IDH1, ICAM4, MAP4K4, TMEM230, FKBP4, DEGS1, ATP5PB,
DDX3Y, EEF2, PFDN1, LPAR6, MAP2K1, SLC16A3, ISYNA1, CYTL1, CALM2
